Organism: Homo sapiens
Source: Harmonizome dataset LINCS L1000 CMAP CRISPR Knockout Consensus Signatures
Set type: gene perturbation
Association: gene-gene associations by differential expression of gene A following perturbation of gene B
Measurement: gene expression by L1000 assay

Increased expression (249):
RNASE1, CHP1, TPSAB1, IGFBP2, DNAJA3, PLK1, HMGCS1, NID1, AQP3, NIBAN1, PRDX2, PCK2, REG3A, PDZD2, LAPTM4B, CASP10, LYPD1, ADH1B, IL7R, MMP2, ORC1, CLU, APOA1, LEF1, LRIG1,
TRIB2, CFB, BCAT2, LCP1, CGA, MEIS2, XIC, AZGP1, LSM5, APOC3, BRD4, EIF5A, KIF20A, OIP5, TNFSF10, SPEN, CPB1, C1orf115, SPON1, KRT18, PDGFC, KRAS, COG2, APOB, HPSE,
RPS6KA2, ADARB1, PSAT1, IARS2, PBK, C4BPA, NFATC3, GAL, SUPV3L1, QPRT, MGLL, CORO2A, VWF, DPYSL3, ITGA6, DHCR24, PRSS8, GSTA1, CD209, SCGB1A1, CXCR4, CPA3, LCN2, CLDN3, MEX3D,
FBXO21, GAS6, PTCH1, UBAP2L, CRIP2, PNMA1, CD93, HOXB2, CCR2, BEX3, CTNNAL1, CPE, PGC, ARG2, SPC25, DPP4, SST, RBPMS, PARP2, SLC34A2, ARL4A, H2BC9, GALNT6, EXPH5, ADSL,
COL4A2, SDHA, FGFR1, FASN, FST, CTSV, ALDOB, SOWAHC, HDC, FOLR1, FOXM1, CHN2, MT1E, TCFL5, PPL, NR2F1, NXN, GAREM1, RAPGEF5, H2AC8, NOTCH2, MYH11, NPM3, SLC12A2, CIAPIN1,
CNNM3, TOX3, ALB, ANPEP, FABP1, TRIM14, XPO6, SIGMAR1, CARD10, SF3B4, TGFBI, SPRY1, GIMAP6, EPCAM, LAMP1, FABP4, LSS, ADI1, CHKA, FOXF1, MCAM, STAT3, IFITM3, ATP2A3, PDE2A,
CYP1A1, NDNF, VARS1, BAIAP2, IPO9, APLP2, CREBBP, KLK5, VSIG4, BCAT1, EIF5B, TGFBR2, SFTPC, ARHGEF3, RNF4, PRKAR1A, NHERF1, SDF4, DHCR7, TBCD, CPM, SIGLEC1, ERC1, WT1, KLK11,
CACNA2D2, MRTFB, CALD1, AP3D1, EPAS1, CISH, CYP2B6, ALG8, TFF3, GLYR1, SLC12A7, EPHX1, GTSE1, NAPA, REV1, GDE1, DEFA5, KIF14, TGOLN2, SI, C3, TMC5, ZW10, IL10RA, SORL1,
SIDT2, NDUFS6, PCSK6, HYOU1, CLN3, RASIP1, PCK1, TSPAN12, SLC27A2, NETO2, C2CD2, NR5A2, CASP1, RUNX3, C2CD5, RNF40, ZFP36L1, C1QB, SMTN, TACC3, NPTX2, NBPF10, PDZK1IP1, TFR2, TGFB1I1,
ARID4A, H2BC5, BST2, HEATR1, TBC1D8, ADIRF, MSLN, TIMP1, HMG20B, SDHAP1, ESYT1, TMT1A, KLK10, F13A1, HOXD1, RHOB, RB1, CADM1, SRGAP3, MS4A4A, IFT122, PRPF19, EHMT2, PODXL

Decreased expression (250):
MYBPC1, MEF2C, LXN, TTN, MYL1, ACTA1, CXCL8, MYL2, PCNA, KLHL41, CKM, BCL2A1, TNNC1, TNNC2, MYOT, POSTN, S100P, PDE4DIP, TPM2, SLN, CSRP3, CRYAB, NEBL, SLC2A5, CHI3L2,
TCL1A, ACTA2, TPM3, THBS2, PLAUR, BAMBI, ACTN2, KRT13, MYH2, RARRES1, MYL6B, MB, KCNJ16, MYOZ2, CAPN3, RCAN1, TNNI1, SMPX, TNNI2, RELB, SLC1A1, CD200, MYL11, BLNK, SPRR3,
MEG3, FABP7, PADI2, PKIA, KRT15, RPS4Y1, MME, YPEL5, DNAJB4, CD83, CXCL5, MS4A1, F2RL1, ARMCX1, FGF1, CA3, SH3BGR, PLOD2, FERMT1, RGS4, KCNJ15, EHD3, LMCD1, SYNE3, CXCL13,
DIPK1A, ATP2A1, CA12, RGS10, MLF1, MYOZ1, MAGEH1, CD79B, MMP12, EREG, RYR1, DOK5, CAPN6, AHCY, PHYH, SAMD4A, ENO3, HSPA1A, CDKN1A, PAPPA, CXCL12, ARHGAP32, TMEM243, PITX3, TBC1D4,
CLEC11A, MYL3, PNMA2, NAMPT, PDLIM5, KRT19, ANXA6, RRAGD, RHCG, DMTF1, CTSB, S100A7, GNG11, TNNT1, SPOCK1, NFKBIE, GDI2, TALDO1, MYOM2, COL11A1, MBOAT7, S100A8, SLC35E3, CEMIP, ENPP1,
PDE4B, RASGRP3, ISG20, SRPX, BHLHE41, TCF4, VEGFA, TNFRSF10B, ADM, SERPINB9, PSD3, FAS, MATN2, DKK1, COX6A2, ATP2A2, DNAJB9, SPINT2, EFHD1, HACD1, ADAM19, DDX3Y, TRIM22, CD27, DNTT,
EPS8L2, PDE8B, KDELR3, MYBPC2, CIAO3, GSAP, FOSL2, VEGFC, COL5A1, SSPN, MAFF, G0S2, CKMT2, SYNPO2L, SLC16A4, UCHL1, TNNT3, SPINK2, COQ8A, TMEM50B, CTSH, FHL1, RUBCNL, ZNF83, PPBP,
LOXL1, CASQ1, MMP9, POPDC3, CD69, TSPYL5, IL1RN, ASPH, NID2, FMO2, PLCB4, ABCA1, TRIM16, HSPB3, CEL, ZNF331, DDIT4, CLDN10, LOX, SPARC, RHOQ, PTPRE, PYGM, LDB3, YBX3,
VNN1, STX7, TCAP, MXRA5, CAPG, LOXL2, PALLD, PMP2, CHMP2B, SACS, SRGN, CDK14, PCLAF, ID3, TNFAIP6, SLC2A1, SERPINB1, LRRC2, OLFML2A, NFIL3, TMEM47, TRDN, CDH3, IRF1, NINJ1,
KRT23, ZMYM2, SPIB, B4GALT6, PKM, GRB14, SLC2A3, OPHN1, PHF11, SRPX2, FBN2, MYH3, AZIN1, LPXN, SATB2, CTSZ, ALDH5A1, CYP24A1, AK1, NMB, GPX7, WSB2, EIF5, PJA2, CLDN8

Set: PHACTR2
phosphatase and actin regulator 2.  (NCBI Entrez Gene Database, 9749)
Link: https://ncbi.nlm.nih.gov/gene/9749
